Gene set: CSNK1G3 knockdown 96h HCC515
Species: Homo sapiens
Database: Enrichr library L1000 Kinase and GPCR Perturbations
Set type: genes differentially expressed after knockdown, knockout, mutation or overexpression of the named gene
Resource: https://clue.io/

Up-regulated or higher (300):
AARS1, ABCB11, ABCB8, ABI1, ABL2, ACBD4, ADAM17, ADRA1B, ALG13, ALMS1, ALPI, ANKMY1, ANKRD34C, AP2A2, AP2B1, APOOL, ARHGAP29, ARL5A, ARMC1, ASPH, ASPSCR1, ATP2A2, ATP4A, ATP6V1G2, B4GALNT1,
BAHCC1, BET1L, BMP4, BTG4, BZW2, CA10, CACNA1G, CADM4, CBARP, CC2D1A, CCAR2, CCDC87, CCL20, CCT8, CCT8L2, CD151, CDC14A, CDC34, CDKL5, CDKN1B, CHODL, CLCN5, CLCNKB, CLEC16A, CNBP,
COA7, COL4A1, COX7A2L, COX7C, CRYBB2P1, CSH1, CSH2, CYRIB, DAP3, DCAF13, DCAF17, DGKE, DHDDS, DHPS, DHX30, DHX34, DHX38, DLG1, DNAI2, DNAJB1, DPY19L1, DPY19L1P1, EEA1, EEF1AKMT2, EGFL6,
EIF4E2, EPB41L4A, ERCC2, ERV3-2, ESR1, FAM76A, FASN, FDFT1, FGF8, FKBP15, FOXA2, FRS3, FTSJ1, FUT7, FZD3, GALR2, GBX2, GCAT, GCDH, GGA3, GH1, GM2A, GOSR1, GOT1, GPATCH2,
GPR162, GPR6, GPR68, GPR75, GRIK1, GRM1, GRM5, GRM7, GRTP1, H2AC13, H2BC3, H2BC6, H2BC7, H3-4, H4C5, HERC2P3, HLA-C, HLA-DRB4, HMGCS1, HMGXB4, HOXA6, HSD17B2, HSD3B1, HSPB1, HTR1A,
HTR2B, ICAM1, IDI2-AS1, IDUA, IL17A, IL23A, IL6R, ILRUN, IMP4, IQCB1, IQCK, IRGC, KCNA4, KLHL24, KMT2D, KRAS, KRI1, KRT3, KRT33A, KRT34, KRT37, LAMC3, LDLR, LOC202181, LOC440792,
LOC79999, LPIN2, LTA, MACF1, MAGEA8, MAGEL2, MAMLD1, MAZ, MCM3AP, MDM2, MED16, MLL4, MLLT10, MNS1, MRPS18C, MRS2, MRTFA, MTF2, MTMR14, MUS81, MYO7A, NACA, NDRG4, NDST1, NEU2,
NF2, NFKBIB, NFRKB, NGB, NKRF, NKX2-5, NOL12, NPTN, NR2C2, NT5C, NUDT3, OGT, OR10H1, OR7C1, ORAI2, OSBPL7, OTUD4, OXSM, PABPN1, PAPPA2, PCDH17, PCGF1, PCMTD2, PCSK5, PCYT2,
PEX11A, PEX6, PGP, PIGC, PIGL, PIK3R3, PIP, PKD2L2, PMS1, POLG, POLR2J4, PPARA, PPP2R5D, PPP4R4, PRMT1, PRR13, PSG7, PSKH1, PSMA6, PSMC5, PTPN14, PTPRC, PTPRD, RAB40C, RABGAP1L,
RBCK1, RECQL5, RGR, RGS6, RHOT2, RNF123, RPA4, RPL3, RPL37, RPL39, RPL5, RPS15, RPS17, RXRG, SAA3P, SAFB2, SC5D, SCARB1, SDHC, SEMA3D, SF3A2, SFI1, SGK2, SHH, SIRT3,
SLC12A6, SLC12A7, SLC12A9, SLC18A2, SLC18A3, SLC6A11, SLITRK2, SMARCA4, SMARCE1, SNAP23, SNCG, SNX2, SNX29P2, SPACA9, SQSTM1, ST8SIA5, STK4, STX16, SUPT20H, SUPT7L, SYNJ2BP, TAAR2, TAF13, TAOK2, TLE6,
TMSB10, TNXB, TOMM22, TOP6BL, TRADD, TRMT1L, TRPV1, TSPAN9, TTLL5, TWF1, UBTF, UCN, URB1, UTP6, WARS2, XBP1, XPO4, ZBTB14, ZBTB7B, ZFYVE26, ZNF165, ZNF384, ZNF44, ZNF444, ZNF446

Down-regulated or lower (300):
ABCD1, ACADSB, ACBD3, ACKR2, ACTR1B, ADAM18, ADAMTS7, ADAMTSL4, ADARB1, ADORA2B, AGO1, AIRIM, AKIP1, ALS2CL, AMBN, AMELY, AMPD3, ANTXR1, ARHGEF38, ARID4B, ARL4C, ARSJ, ASB1, ASCC1, ASCL3,
ATG13, B3GAT3, BCAP31, BDKRB1, BICRAL, BPY2, BTN3A1, C14ORF56, C5orf22, CACNG1, CASP5, CCN5, CD101, CD44, CDC42EP2, CDCA8, CDIPT, CENPQ, CHIA, CHRNA2, CHRNE, CIAPIN1, CLBA1, CLCC1, CLDN16,
CLDN17, CLEC4E, CNOT9, CNTN2, CRYGA, CTNNAL1, CTPS2, CUZD1, CYLC1, CYP26A1, CYP39A1, DCAF10, DDR1-DT, DDX47, DMTN, DNA2, DNAJC8, DNASE1L1, DRC4, DUSP4, DUSP7, EGR3, ELOVL1, EPHA1, ERCC3,
ERI2, ETAA1, EVPL, EXTL3, EYA2, FAF2, FBXO22, FBXO5, FER1L4, FGF3, FN3K, FN3KRP, FOXE1, FPR2, FRMD8, FSTL4, FXR2, FZD9, GABARAPL3, GABRR2, GAPDH, GFRA1, GJB1, GLP1R, GLRA2,
GOLGA6A, GPATCH4, GPR45, GPR50, GRIP1, GSK3A, GSN-AS1, GSTT4, GTSE1, HACD3, HACL2, HAGH, HAUS6, HBQ1, HLA-DQB2, HOXA4, HRH1, HRH3, HSF2BP, HTR3A, HTR3B, HUS1, IDS, IGHG1, IKZF4,
IL36A, IRF1, IRF4, IRS4, IVNS1ABP, JPH2, KCNH1, KHK, KIF1C, KIF2A, KIR2DS5, KIR3DL3, KLF5, KLHDC10, KLHDC2, KRT32, KRT35, KRT38, KRT76, KRT84, KRTAP5-8, KRTAP5-9, LINC00474, LMAN1, LRCH3,
LRP10, LRRC47, MAB21L4, MAPRE2, MBL1P, MBOAT2, MCPH1, MED22, MEFV, MELTF, MIP, MOS, MTCH1, MYL10, MYO9A, MZT2B, NEIL3, NHLRC2, NIPAL2, NME7, NPHS2, NPY2R, NSFL1C, NSUN3, NT5M,
NUP153, NUP160, NUP88, OGFOD3, OR1A1, OR1F2P, OR5I1, P2RY10, PAOX, PARVB, PBK, PCBD1, PCDH1, PDCL, PDE7B, PDK2, PDX1, PER2, PGRMC1, PHF2, PHOX2B, PIKFYVE, PITPNB, PLA2G3, PLEKHO2,
POLR1B, PPARD, PPM1A, PPM1F, PPP3CB, PRDM5, PRKACG, PRMT2IP, PRR16, PRR5, PSG11, PSG2, PSMD1, PTGIR, PTK6, PTPN6, PTPN9, RAB11FIP3, RAB36, RBPJL, RGS3, RGSL1, RHO, RHOBTB1, RMI1,
RNASE2, RNF24, RPN1, RPS3A, RRP15, RTCA, SAG, SAP130, SATB2, SAYSD1, SCAND2P, SEMA4C, SEMA7A, SF3B5, SFT2D2, SLC14A2, SLC17A5, SLC28A1, SLC66A1, SLC6A2, SLC7A4, SMIM7, SMO, SPACA1, SPAG7,
SPATA31C2, SPDEF, SPIN1, SSNA1, SSX7, ST8SIA3, STK16, STX11, STYXL1, SUGCT, SYNPO2L, SYT12, SYT13, TAAR3P, TAF1A, TCF7, TEX261, TFDP3, TFEB, TMC7, TMEM238L, TNFRSF13B, TOR1A, TP53AIP1, TPMT,
TRD, TREH, TRGV5, TRIM27, TRPV5, TSG101, TSPY1, TUBA1A, UBC, UBOX5, USP1, VAMP3, VPS41, VWA5A, WASHC4, WDCP, WNT3, WNT8B, YBX2, ZBTB39, ZIC4, ZNF273, ZNF287, ZNF646, ZNHIT6
